# Arthritic Ankles Over-Expression Mir-17-5P GSE139269 1

Organism: Mus musculus
Source: Enrichr library RNAseq Automatic GEO Signatures Mouse
Set type: genes differentially expressed between conditions of a GEO RNA-seq study

Up-regulated or higher (250):
2610008E11Rik, Abcg2, Abcg4, Abhd14b, Acbd4, Acsf2, Adamts14, Adar, Adgrf5, Adgrl4, Aff3, Agrn, Ak3, Angptl2, Antxr1, Aoc3, Ap3m2, Apc2, Apol10b, Apol6, Apol9a, Apol9b, Arhgef10, Bst2, Btnl9,
C130074G19Rik, Capn5, Carinh, Cavin2, Cbln1, Ccdc183, Ccdc74a, Ccl21a, Cd300lg, Cercam, Ces1d, Chga, Ciart, Cilp2, Cimip5, Clec3a, Clmn, Clrn1, Cmpk2, Cmtm4, Cntnap1, Col2a1, Crebl2, Ctsf, Cybrd1,
Cys1, Daam2, Dbp, Ddx60, Dhx58, Dipk2a, Dixdc1, Dnm1, Doc2b, Dock9, Dusp14, Ecm2, Enpp2, Hlf, Ephx1, Evc, Fam167a, Fam180a, Fbxo41, Fgfr2, Fibin, Flt3l, Fn3k, Frzb, Galnt9,
Gask1a, Gbp10, Gbp3, Gbp4, Gbp6, Gbp9, Ghr, Gli1, GM1000, GM10702, Gm14122, Gm14416, Gm15710, Gm17546, Gm2004, Gm43302, Gm9574, Gpr155, Gpr161, Gulp1, H2-Q4, H2-T22, H2-T23, H2-T24, Herc6,
Htra4, Ifi203, Ifi203-ps, Ifi208, Ifi27l2a, Ifi35, Ifi44, Ifi44l, Ifi47, Ifit1, Ifit2, Ifit3, Ifit3b, Igkv9-124, Igtp, Iigp1, Iigp1c, Il34, Intu, Irf7, Irf9, Irgm1, Irgm2, Irx3os, Isg15,
Islr, Kctd12, Kctd12b, Kera, Laptm4b, Lep, Lgr4, Lgr6, Lhx6, Lipe, Lrp3, Lrrn4cl, Ly6c1, Mapk8ip1, Megf6, Mfge8, Mill2, Mn1, Mpp2, Mr1, Mx2, Mylip, Myo6, Nat8f3, Ndnf,
Nfia, Nfix, Nrep, Nudt11, Oas1b, Ogn, Omd, Opcml, Osbpl6, Osr2, Otub2, Pamr1, Pdzd7, Per3, Phactr1, Phf11d, Plce1, Plekha4, Plg, Plin1, Pln, Plscr4, Pml, Pparg, Pkd1,
Prokr1, Prss53, Ptn, Ptpn13, Ramp2, Rev1, Rflna, Rfx2, Rgma, Rhobtb2, Rin2, Rnf152, Rnf213, Rsad1, Rtp4, Scara3, Scg2, Scn2b, Sdc3, Sesn3, Setbp1, Sgce, Sgsm2, Slc25a35, Slc26a10,
Smarca2, Smim1, Snph, Sp100, Sparcl1, Ssc5d, Stat1, Stat2, Steap3, Stx1b, Stxbp4, Syngap1, Tcf7l1, Tek, Tfdp2, Tgtp1, Tgtp2, Timp2, Tmem229b, Tmem80, Tmt1a, Tnfsf10, Tnmd, Tnrc6c, Tob1,
Tor3a, Trabd2b, Trafd1, Trarg1, Tslp, Tst, Ttc28, Txndc16, Uba7, Uck1, Uros, Usp18, Vnn1, Wnk4, Wnt10b, Xaf1, Ypel2, Ypel4, Zbtb4, Zc3h7b, Zfhx4, Zfp248, Zfp467, Zfp521, Znfx1

Down-regulated or lower (250):
Snai1 Dhx38 Hnrnpll Mphosph10 Cyp1b1 Ugt1a8 Tdg-ps2 Arl4c Wfdc17 Rnf149 Ddx21 Csf3r Yrdc Gatad2a Atad3a Slc16a1 Heatr1 Spag5 Klhl2 Spc25 Gstcd Fas Mapk6 Tpd52 Rac2
Kif22 Smad7 Arid5a Nfatc1 Eif3b Pik3r5 Artn Fcrlb Il1b Siglece Rpl27 Mybbp1a Ccl2 Il18rap Tnfrsf21 Itln1 Malt1 B4galt3 Btg3 Dbx2 Gmfg Txnl1 Arid3a Cdca2 Ube2c
Timp1 Pa2g4 Rnf19b Kif23 Rab11fip1 Oscar Ripor3 Ppan Ambp Pkdcc Gm9761 Rnd3 Olfm1 Il4ra Bcl3 Dennd3 Atp6v0d2 Prdm1 Klra17 Gbx2 Lsr Plau Relb Cxcl1 Fchsd2
Spatc1 Bora Tnfsf14 Jdp2 Ripor2 Gpr132 Ehd1 Selenoi Spata13 Fosl1 Ptx3 Pgcka1 Cd33 Stfa2l1 Cdh1 Socs3 Aurka Acat3 Tnfaip6 Litaf Hnrnpab Sting1 Ceacam16 Ifitm1 Map4k4
Tubb6 Cytip Dusp9 Ppard Cdca8 Csf2rb Slc20a1 Il17ra Nhp2 Slc39a14 Mybpc3 Uck2 Cdc25c Tmem97 Trim30b Atp6v1b2 Vars1 Alox5 Cstdc4 Syk Map3k14 Selplg Angptl4 Galnt2 Ptpn2
Ftsj3 Tnfrsf23 Wdr43 Ier2 Cxcl5 Zswim4 Kif2c Ckap2 Adamts4 Raet1d Cct3 Rasgrp4 Eif4ebp1 Snrpa1 Cyp2s1 Nfkbia Cyp4f18 Slc9b2 Junb Tomm40 Tpx2 Pstpip1 Soat2 Birc3 P2ry6
Ctps1 Mboat7 Sorl1 Abhd17c Csf3 Cd101 Plaur Mt2 Lcp1 Tk1 Ereg Nek2 Bend4 Peds1 Slc37a2 Dusp6 Spi1 Lif Relt C5ar1 Slc2a1 Vrk1 Foxm1 Lrrc59 Mphosph6
Rara Ptpre H4c18 Mmp9 Eif4a3 Ptpn1 Pfkfb4 Cdc20 Slc22a20 Kifc1 Ran Flot1 Ranbp1 C5ar2 Grwd1 Ocstamp Cxcr2 Adam19 Twf2 Pimreg Cdk1 Matk Slc2a6 Pdgfb Pik3cd
Hnrnpd Npl Galnt6 Kbtbd11 Tgm1 Nfkb2 Ccl20 Zc3h12a Sec23ip Mad2l1 Sec11c Ccl7 Src Etf1 Cyp26a1 Rap1gap2 Trem1 Map3k5 Mmp3 Rufy4 Sdc4 Gpr137b Rdh12 Sbno2 Tuba1c
Maff Lin54 Ccr1 Nlrp12 Ipmk Rlf Rrad Spint1 Cdca3 Spsb1 Pim1 Gas7 Tacc3 Rrp15 Nlrp3 Aldh16a1 Rhbdf2 Gadd45g Eif6 Ptgs2 Sod2 Cebpb Arg2 Txnrd1 Gcnt2

Study: GSE139269
